# troglitazone-1232

Organism: Homo sapiens
Source: Harmonizome dataset CMAP Signatures of Differentially Expressed Genes for Small Molecules
Set type: small molecule perturbation
Association: gene-small molecule associations by differential expression of gene following small molecule perturbation
Measurement: gene expression by microarray

Increased expression (99):
HMOX1 SCD SLC30A1 HS3ST3A1 TRMT61A PRKCD OAS1 ADM GSK3A LRRC61 MYC DNAJB12 PTGS2 ELOVL4 CTNS ALDH1B1 SCN9A PPP3R1 RGS4 TSKU LYPD3 ASB13 FABP4 ICOSLG TSPAN12
DUSP1 ADGRF5 RAB31 PPP2R3A PTGES SLC7A1 AQP3 SH2D2A LPCAT3 DNAJB9 PHLDA3 HSPA6 ABHD6 FYB1 GK3 CDKN1A HOXA4 TRAPPC14 PIM2 IL37 FA2H CCNA1 SDC2 SCARB1 OASL
IRS2 PML H2BC11 SFN CPNE7 PDK4 GGA2 RALGDS SIX1 SORBS1 GK NPY2R JUN ANGPTL4 LAMA4 PSD4 CDH7 PLSCR4 CHST11 THBD IFT27 SIKE1 HK2 KLF4 DHODH
RHOB AKR1C2 TBC1D30 LPIN1 WDR25 TBC1D17 TTC38 C3 SIM2 CEBPB MAP2K3 AKR1C1 IL1B WDR4 TNFRSF21 PHLDB1 NLE1 HPGD ARHGAP26 PLIN2 HERPUD1 NFE2L3 CLEC4E FGF2

Decreased expression (99):
ABI3BP ACBD4 ADAMTS1 ARHGAP45 ARID3B ARID5B BAHD1 BDH1 BIN3 BMP4 C1orf115 CAMTA2 CARD8 CCDC85C CCN1 CCN2 CCP110 CNN2 COL5A2 CPEB1 CRYL1 CSRNP3 DAAM1 EDN1 EEIG1
EMD ESM1 F3 FBXL7 FBXO46 FOXD1 FZD8 GPALPP1 GPR37 GRPR HOXA1 HOXC4 HSD17B8 IFIT1 IFNAR1 IL17RA IL33 ISL1 KDM3A KLK7 KYAT1 MALL MMP13 MOCS3 MON1B
MPI MTERF4 MTG1 NCS1 NR3C2 NSMF ORC1 P2RY6 PALMD PC PLAT PLAU PLD2 PLEKHO2 PLIN3 PLK2 PLPP3 PNRC1 PPARG PPL PRR15L PTGES2 PTGFR RGS2 RPS6KA4
SALL2 SAMD9 SCUBE3 SENP7 SLC67A1 SMPDL3B SPATA7 SREBF1 STAG3 SYTL2 TANC2 TBC1D19 TCTN2 TENT5A TESK2 TNFSF15 TPCN1 TRAPPC11 TRIM68 TRPM4 VEGFC ZBTB38 ZBTB44 ZNF629
